Set: ADAM8
Species: Homo sapiens
Database: Harmonizome dataset CM4AI KOLF21J CRISPRi Gene Perturbation Atlas
Description: ADAM metallopeptidase domain 8. This gene encodes a member of the ADAM (a disintegrin and metalloprotease domain) family. Members of this family are membrane-anchored proteins structurally related to snake venom disintegrins, and have been implicated in a variety of biological processes involving cell-cell and cell-matrix interactions, including fertilization, muscle development, and neurogenesis. The protein encoded by this gene may be involved in cell adhesion during neurodegeneration, and it is thought to be a target for allergic respiratory diseases, including asthma. Alternative splicing results in multiple transcript variants. [provided by RefSeq, Aug 2009] (NCBI Entrez Gene Database, 101)
Set type: gene perturbation
Association: gene-gene perturbation associations by differential expression of gene A following perturbation of gene B
Measurement: gene expression by RNA-seq

Increased expression (223):
MYOZ2, UTS2B, UROC1, DAO, RPS21-DT, IZUMO4, LILRA6, CNDP1, CYP2E1, CFAP97D2, TYRP1, TMIGD2, ACTR3C, MEIKIN, C8orf74, OR51I2, PTPN22, GALNTL5, MOBP, SPATA9, FRK, BTG4, ALDOB, GATA6, COPZ2,
C11orf87, DEFB108B, ADAD2, TNFSF10, LBR, PTH1R, ASB17, XCL1, SIGLEC1, OLIG1, SPATA22, KCNJ8, PCDH8, TMEM71, ITIH3, HMX3, GALR3, TAS2R19, ATOH8, LY6H, GPR101, S100A1, LRRIQ4, BSND, GMNC,
OC90, ZNF705G, STING1, EIF2S3B, ELSPBP1, CABS1, SPATA31C2, TUBA3E, CLDN9, ANO3, SAMD15, LIX1, OOSP1, GOLGA7B, TLR1, PROX2, CFAP45, CNOT7, ABHD15, CCDC121, LRTM3, TCF23, FPR2, HNF4A, PCDHB1,
PDYN, PGAM4, PRG3, PCDHGC4, RSPH6A, IL22RA1, OR4F17, DOK7, GBP3, ZNF503, CYP21A2, ADGRG7, NAPSA, OR10AG1, GPR75, MYPN, SGCA, SLC36A3, SPMIP9, NPBWR1, SLC6A13, AKNAD1, DEFB109B, WFDC6, LCN1,
AQP2, BTNL3, TNR, GPR12, RGSL1, RGS13, NIM1K, TMEM132D, CCL27, FNDC9, PCDHGA3, TAT, KCNE1, OR52N4, GOLGA8O, ZNF831, LRRN4, COXFA4L3, CPN2, REG1A, SLC25A31, SH2D1B, TAGAP, GPR62, GPR61,
COXFA4L2, HLA-DQA1, ITGAD, COL6A5, RGCC, APOF, STOML3, SCN3A, PPEF2, CHRM4, OR56B4, APOL1, LAMP3, GREM1, C1QTNF12, SLC38A11, MMP13, KCNK15, AHSG, MS4A4A, SNAI2, SPDYE9, CALML5, KIF4B, CTXND1,
CD177, EZHIP, NTSR2, TBC1D26, CYBB, SEPTIN12, STMND1, SUN3, CALML6, GGT1, FXYD6, WDR64, PPIA, RARRES2, KCNQ4, RPL26, HINT3, ASIC1, CARMIL3, LANCL1, LIN7C, DHX8, MYORG, FEZF1, RNF141,
CHRM3, CLCN3, PLXNA1, ANKS4B, IRX2, CCN5, MCAM, ROR2, EIF1AD, S100G, WFDC3, PHPT1, GLG1, RANGRF, FUNDC1, NDUFS7, TMEM238L, CATSPERT, PCSK1, PSORS1C2, SAXO5, PCDHGB7, GABRR2, CEL, GFPT1,
PROC, SCIMP, LBH, PLB1, MYOT, FAXDC2, ARL14EP, PGM1, ELAVL1, TMSB15A, WASHC2A, STAT5A, ZNF689, PILRA, CAVIN4, FBLN2, AGTRAP, CCNG1, ZNF507, MTMR10, HPCAL1, TTLL7, CFAP300

Decreased expression (102):
GP1BA, FCSK, ABHD6, DMTF1, MTO1, GRB2, ESR1, EGR2, PELI3, SEMA3F, RGS11, MTTP, GCM2, PIK3R6, ADAM20, CHRNA10, MST1, B3GNT3, MUC20, KY, FAM178B, ABCA9, PPP1R42, OAS3, FOXD1,
CHADL, GJB5, C19orf67, TRIM73, MAMDC4, PDZRN4, TSPAN16, PTH2R, OCM, KLHDC1, OR2F1, CAGE1, CCDC27, GSTA1, SRGAP2B, MKX, UNC5B, GFRA1, MARK4, ABCB10, ANKRD6, ADAM32, CLEC2D, EIF5AL1, C19orf73,
TARBP1, FBXW7, ZNF85, PCDHGA6, TBX22, CFAP90, PMP22, AP1AR, RBM15, CBX5, EFHD1, ZNF784, SHISA5, EFCAB11, TNPO2, GLB1L3, CDC42, CLIP3, SLC10A3, SLC4A5, BCL3, EID3, PHF19, TNN, FAM219B,
BCAS1, CDC25A, DHFR, CRYZL1, FLRT3, FDPS, BCL6, IRF4, CLDN3, LIF, H2AC14, PPL, TWF2, METTL24, MRPL17, UNC119B, ATP5IF1, NR1I2, BHLHE41, IFT70A, CCDC66, HAS1, CEP128, KAT2A, GCNT2,
CAPRIN2, MFSD8
